# Dexmedetomidine_A-427

Organism: Homo sapiens
Source: Harmonizome dataset Tahoe Therapeutics Tahoe 100M Perturbation Atlas
Set type: drug perturbation
Association: gene-drug perturbation associations by differential expression of gene following drug perturbation
Measurement: gene expression by RNA-seq

Dexmedetomidine perturbation in A-427 cell line (Tahoe Therapeutics)

Increased expression (100):
VIM, ALDH1A1, MMP12, SMURF2, GAPDH, TMEM41B, ERRFI1, DCBLD2, PABPC1, PDE4D, RTN4, MYL12B, CRIM1, STARD4, BIRC3, MAP1B, MDM2, TMSB10, EEF2, ANXA1, XPO1, KPNB1, YBX3, TPM3, PTMS,
PHLDA1, NCAPD2, CSNK1A1, VMP1, CELF2, GJA1, TXNRD1, ACTG1, HSP90AB1, MKI67, SLC38A2, ATP5F1B, WDR43, PGK1, PRRC2C, PCDH7, IPO7, ACTR2, KIF5B, DST, LOC112694756, ANKRD28, SLC2A3, YEATS2, HSPD1,
ITGB1, TMEM123, NPM1, AHNAK, DLC1, EEF1A1, YES1, HNRNPU, TPI1, ADGRG6, CENPF, HSP90B1, NR5A2, SCD, SMC4, CUBN, KIF18B, FUS, PREPL, EIF4B, HNRNPA1, WNK1, POTEF, AKAP12, TNPO1,
UAP1, AFG3L2, DKK1, SEMA3A, U2SURP, EGLN1, RRM2, PCBP2, BCHE, JMJD1C, PPP2R2A, CHD1, SMARCC1, SMYD3, CCN2, EZR, SRGAP1, EIF4G1, ATP11A, ZNF292, CLTC, AREG, ANKRD12, H1-0, TWSG1

Decreased expression (100):
HMGA2, INTS6, DENND5A, ANKS1B, RPS3, ZSWIM6, SLC7A11, MBD5, RPS24, EHBP1, RPS29, RPL31, ZNF804A, RPS12, PPP1R10, EXOC4, VPS8, FSTL5, RPS8, RCC1, SERTAD2, CAMK2D, RPL13A, RPL21, LARP4B,
PPP1R9A, LPP, PCDH9, UBAP2, NFIB, EPHA5, CSMD3, RPLP2, LRRTM4, DYRK1A, AEBP2, SPDYA, LRRC23, RPS10, AHRR, ERBB4, CFAP70, MSRB3, RPS19, ZEB1, ERO1A, MCF2L, RPS25, DUSP16, CCSER1,
RPS2, TBL1XR1, HOMER1, RPL26, HERC4, ARB2A, L3MBTL4, NABP1, ARL6IP1, TEX14, TTC27, VTI1A, DNAJB1, PIK3R3, CNOT1, DTNA, KAT6A, PRH1, HDAC9, RPL12, STXBP4, BABAM2, TMEM108, LNPEP, SYT1,
DIP2B, RPL36, RBMS3, C1S, SCUBE2, ASXL1, MTHFD2L, TMEM144, CFAP44, RPS23, OGDH, TBCA, DNAH14, FARS2, CACNA2D1, FNDC3B, RPL34, ZNF407, APTX, METTL15, TIAM2, RSU1, PTPRC, FN1, PUM3
